BRD-K92520489
Homo sapiens, Harmonizome dataset LINCS L1000 CMAP Chemical Perturbation Consensus Signatures

Set type: small molecule perturbation
Association: gene-small molecule associations by differential expression of gene following small molecule perturbation
Measurement: gene expression by L1000 assay

Increased expression (209):
CHST2, SENP7, METRN, FJX1, PIGQ, PLPP2, S100A6, TRIO, PTP4A2, MID1, SFN, IGF1R, MEAK7, TNFAIP2, PACSIN3, FBXW4P1, SMAD2, MSLN, GNAT1, ALDH1A3, AOAH, PDZD7, RHOBTB2, TM4SF1, HEY2,
CASP1, PPP1R37, KNOP1, ZNF768, SLC25A13, NFKB2, NEU2, GPRC5B, IFNA6, TEAD1, TSKS, KRT7, LGALS3, RND3, CCNJL, RNF170, CAVIN3, GRAMD4, MROH7, KIFC3, MPIG6B, LGALS1, MTIF2, CRIM1, SLC6A4,
SOX18, PRDM5, ATG3, SGSH, TAPBPL, CARD10, PHLDA1, LIMCH1, BMP5, LYPD1, OR2F1, LBR, NDE1, SCRN3, S1PR5, MRPL24, CAPN2, AFDN-DT, SEMA3A, PEX26, IBTK, HNRNPR, MCAM, CD7, TECPR2,
SV2C, QPCTL, PLK2, DRD2, DUSP5, CD46, TBX4, LIMS1, SMUG1, PGGHG, GRSF1, TBL1XR1, ATR, DDX4, CES1P1, LTBR, ETV6, FBXL8, MPZL2, CST1, PRPS2, ACBD4, CDK17, BMP8B, ZBTB20,
ARHGAP29, NAA40, HIF1A, AXL, GRIA4, FOLR1, CSN2, MPG, IL5, NDNF, SOAT1, TMEM100, GSDME, INPP4B, LIM2, CNDP2, IL13, NECAB3, SPRY1, BCL2L13, PTGER2, OTOF, TSR3, TRAPPC3, GNG10,
CDH15, ZNF135, BABAM1, TLE2, ACSM3, TFPI2, CSNK1G2, NIBAN1, FOXF2, S1PR2, FSCN2, ABCB9, USP32, HEPH, DOCK5, TNFRSF14, NABP1, HIP1, HMCES, TLE1, SUCLG2, CDC14A, TNFSF12, MVK, STX6,
PDGFA, FOXF1, NUCKS1, CDH4, ITPR3, FSTL1, PDE9A, NECTIN3, SLC34A2, KLF3-AS1, TAP2, ARAP3, APBA3, PCBP4, SPAG16, ZNF358, ZNF154, DVL1, WSCD1, PLEKHF1, PWP1, FAM149B1, MFHAS1, ADAM9, RASIP1,
AMOTL2, NELFA, MAFF, PICALM, NT5M, VCX2, GALE, DUSP6, FBXW10B, DHRS11, SLC16A5, PLSCR2, PTP4A3, NAMPT, DACH1, TMEM80, LGSN, TUSC3, TNFRSF10C, WWTR1, FBXO22, RAB21, POMGNT1, FAM131A, LIFR,
CLDN16, MPI, CYTH3, TRIOBP, LRIG1, ELK3, TTC19, ZIC1, ZNF785

Decreased expression (198):
TYW1, MAP1A, SCNM1, CDKN1A, NTSR1, PRTN3, BAZ1B, ZNF16, MYBL2, AHSA1, F5, VAPB, NKRF, PSMC4, ZNF335, SCUBE3, GYS1, SLC29A3, ZNF107, ORC1, TBC1D2B, TOX4, HOXC11, KCNN1, GNAO1,
NIPAL2, SV2A, EIF4A3, PRCC, MRPL18, EIF3K, CCT3, FANCA, AUP1, CRELD1, MKI67, ZNF215, RPL14, SEC13, RAF1, TM4SF5, MAT1A, GRB2, ZNF384, FKBP4, IRAG2, GID8, GNAI2, GFI1, SLC39A14,
WAS, CAMK2A, CYP4F12, SIRT7, GFUS, MYBPC3, COX6B1, ANKRD46, CDC25A, CLK3, AQP1, ANXA10, PHEX, DCXR, DPF1, RPL37A, TESK1, TCP1, RPL41, SS18L2, DSCC1, EMC3, MPC1, POLR2F, STAG3,
BST1, ZNF331, DNAJA1, ZNF574, MLX, CEBPA, TMEM50B, ELANE, CD27, SAA4, HPX, GREM1, EAF2, NDUFC1, BCAS2, HSPB1, RPS10, INSL5, CD74, CGGBP1, DCTN3, GPATCH1, MAPKAPK3, XKR8, APOC2,
TBCC, TAGLN3, GRIK5, PKMYT1, NGDN, OR7A5, RPS4X, VIPR2, EPX, RBM25, SOD1, ACOT7, PPP6R3, HOXD10, NHERF1, POLR3F, TAF7, RADX, UNC119B, VSNL1, LRRC59, GPSM3, KLHL18, CFAP20, DICER1,
ITM2C, E2F8, TTC3, CTLA4, RGS13, SIDT1, SLC35D1, ZC3H3, VPREB3, DHRS9, MAPT, ARMCX1, TAF12, LGALS4, NOS1AP, PRRC2B, ARK2N, UTP6, KCNK10, GRM2, MARS1, HJURP, MXD3, ART1, SERPINA3,
GPBP1L1, CA2, A1CF, ATP2B2, IGBP1, LANCL2, SRPK3, RPL27A, ATAD2, MOGAT2, AKAP9, DAXX, SRP14, ATP5PF, TIAL1, ARCN1, PSMA7, CRYGB, ADRB3, RPS11, RPS28, AKR1A1, IRF8, CACNB1, WDR62,
HGD, NDC1, NCOA3, SZRD1, ELAVL4, RPS15, AURKC, SLC12A5, ZNF408, NME8, COASY, ALDH5A1, RETREG1, CS, CHCHD7, STARD5, GSTM1, UFC1, RPL7A, CITED2, SEC14L1P1, SNHG14, FAM32A
